Organism: Mus musculus
Source: Enrichr library RNAseq Automatic GEO Signatures Mouse
Set type: genes differentially expressed between conditions of a GEO RNA-seq study

Up-regulated or higher (249):
1700088E04Rik, Abca8b, Acbd4, Adam1a, Adora2a, AF067061, AI854703, Alpk1, Alyref2, Ankrd24, Anxa3, Ap1m2, Arl4c, Atp1b1, Btbd8, CAAA01147332.1, Cacna1a, Cass4, Ccdc171, Ccdc62, Ccnq, Cdon, Celf4, Cfap91, Col18a1,
Cops4, Cradd, Ctf2, Cyp4f18, D2hgdh, Daxx, Dctn6, Ddx3y, Dgkq, Dlg4, Dock10, Dpep2, Eif2s3y, Epha5, Erdr1x, Erich1, F13a1, Fam169a, Fam98c, Farsa, Fau, Fgf13, Fgfbp3, Gad1, Gapdhrt,
Gbp2b, Ggct, Gimap9, Gm12091, Gm14295, Gm14325, Gm14326, Gm15427, Gm15500, Gm15793, Gm15950, Gm18711, Gm21748, GM21860, GM21967, Gm21988, Gm4202, Gm42878, Gm43302, Gm5148, Gm6430, Gm6807, Gm7285, Gm7589, Grap2,
Gstp-ps, Gstp2, H2ac19, H3c15, H4c2, Hcn3, Heatr6, Hgsnat, Hlx, Iars2, Ide, Ighv1-14, Ighv1-21, Ighv1-25, Ighv1-33, Ighv1-37, Ighv1-4, Ighv1-43, Ighv1-67, Ighv14-1, Ighv2-6, Ighv2-6-8, Ighv2-9, Ighv3-2, Ighv3-8,
Ighv4-2, Ighv5-1, Ighv5-15, Ighv7-2, Ighv8-11, Ighv8-2, Iglc2, Iglc4, Iglv2, Il5ra, Ints7, Ipcef1, Ipo13, Jrk, Kcnb1, Kcnk10, Kdm5d, Klc2, Klhl9, Kptn, Lactb, Lad1, Lamtor3, Larp7-ps, Lipo2,
Lix1, Lrrc74b, Ltb, Ly6c2, Ly6i, Ly6k, Magi3, Mak16, Map3k19, Mctp2, Med11, Mex3b, Mgmt, Mgst2, Mllt11, Mmp24, Mpnd, Mrpl44, Mrps27, Mrps5, Msantd1, mt-Atp8, mt-Nd1, Mtus2, Myb,
Nectin1, Nek3, Niban3, Nox1, Nr1i3, Nt5c2, Nucb2, Oas1b, Oasl1, Oasl2, Ocstamp, Osbpl5, Pbrm1, Pcdhga1, Pcdhga12, Pdk2, Pgls, Plekha8, Poldip3, Polr3e, Pramel12, Prkcz2, Psg16, Ptcra, Ptprs,
Rack1, Rbpms, Rcl1, Rcn3, Rmnd1, Rnase4, Rnasel, Rnpep, Rpl13, Rpl19, Rpl3-ps1, Rpl34-ps1, Rpl5, Rplp0, Rps13, Rps14, Rps19, Rps5, Rps8-ps1, Rpsa-ps1, Rrp9, Sclt1, Serp2, Shisa8, Sirt3,
Ski, Slc25a23, Slc45a4, Slco3a1, Smpdl3a, Snrpf, Sox13, Sp6, Spopl, St6galnac3, St7, Steap2, Sv2a, Sytl4, Tagln, Tasl, Tatdn3, Tbcc, Tcea2, Tcp11, Tecr, Tfap4, Tmem163, Tmem178b, Tmem255a,
Tmem267, Tmem9, Tnfaip8l2, Tnnt3, Tor4a, Trim12a, Trmu, Ubc, Unc13b, Utp14b, Utp25, Uty, Whrn, Xlr4b, Yju2, Zfp286, Zfp296, Zfp418, Zfp579, Zfp677, Zfp827, Zfp85, Zfp971, Zxdc

Down-regulated or lower (250):
Cyp4v3, Gramd4, Icos, Acacb, Nrdc, Basp1, Amd2, Cdpf1, Rps18-ps6, Sh2d2a, Pcdhb5, A930033H14Rik, Igfn1, Pcna-ps2, Kif1b, Actn1, Cel, Gm3555, Tdg-ps, Cers6, Cxcr6, Nab1, Kdm6a, Gm10557, Cpa1,
Nr3c2, Atp11a, Apobec3, Hacd4, Atg4b, Fam20b, Prnp, Ramp1, S1pr2, Ighv1-58, Spata6l, Ighv1-59, Rimkla, Fam241a, Gbp3, Nod2, Gm15645, Ckm, Mapk12, Ighv1-74, Cacna1s, Samd11, Ppp1r3b, Pm20d1, Sp140l2,
AC125149.2, Naf1, Gm6483, Dmwd, Rabggtb, Pacsin1, Zfp69, Nacc2, Gm20768, Fam135a, Plekhm2, AC149090.1, Prss3b, Rhobtb1, Usp6nl, Ifi204, Ccdc6, Lrrc8b, Sorl1, Hyi, Slk, Txndc12, Ptpn14, Dmxl2, Map3k20,
Amy2a2, Ctrb1, Tubg2, Smo, Ighv1-75, Amy2a3, Gm8199, 6820431F20Rik, Psip1, Gm6733, Sned1, Gm26992, Srgap2, Zfp938, Eya1, Mospd2, Ighv3-6, Glt28d2, Dnaaf3, Hes1, Gm9625, Ryr3, Ighv1-53, Chst11, Tdg-ps2,
Rpl3, Il9r, Il1r1, Amy2a5, Cspg5, Ust, Ndufa12-ps, Pip4k2a, Xlr, Ccdc88a, Slc2a1, Camkk1, Ighv6-3, Zc2hc1a, Ighv12-3, Zfp281, Mgme1, Serpinb6a, Obscn, Mageh1, Cbx6, Ighv1-26, Cntn2, Kitl, Arap3,
Hivep2, Ighv1-12, Nlrp3, Igha, Csf3r, Ro60, Ighg2c, Ppfibp1, Lefty1, Gm8730, Itpr2, Gm7889, Gsr, Gm7609, Dst, Zfp605, Inpp4a, Jhy, Pld2, Slco2a1, Camk2d, Elf5, Gm21092, Eif2s3x, Spcs3,
Cebpa, Ighv1-34, Hif3a, Etl4, Ighv11-2, Sycp1, Abi2, Hal, Smagp, Tns3, Sema5a, Rpl34, Slc35e4, Stk38l, Tasl2, Aspa, Ighv1-80, Daam1, Cpb1, Gtpbp1, Stxbp1, Ighv1-72, Gm13123, Arhgap31, Nrxn2,
Ltk, Pnlip, Plxnb2, Cenpv, Foxred2, Sp110-ps1, FUT10, BC002163, Gdf15, Mcf2l, Inppl1, Gm13410, Cela1, Chst12, Gm14912, Ighv1-81, IL1F9, Amy2a4, Gm15433, Ighv1-85, Slc12a3, Ighv1-55, Chst1, Rplp0-ps1, Kdm5c,
Ighe, Wls, Faah, Pappa2, AC133103.1, St8sia6, Cbx7, Iglon5, Ascl4, Osbpl3, Gal3st2b, Pot1a, Rnf26rt, Ccdc92, Sp140, Ighv2-7, Gm14165, Epb41l3, Ighv1-36, Ctse, Bbs7, Dnm3, Smim19, Bmal2, Ppm1h,
Cela2a, Ighv1-82, Fhod3, 6430548M08Rik, Clec7a, Try4, Gm15459, Sptbn5, Spon1, Plcb3, Ighg2b, Rd3, Gcn1, Lag3, Arhgef12, Lrrc57, Col4a5, Aacs, Tusc1, Ighv1-76, Cd300lf, Msi1, Cd200r1, Zfp53, Ptk2

Set: Evolved Vertebrates Stress Used GSE69974 1
Study: GSE69974
